Set: Folic acid_Hs 766T
Species: Homo sapiens
Database: Harmonizome dataset Tahoe Therapeutics Tahoe 100M Perturbation Atlas
Description: Folic acid perturbation in Hs 766T cell line (Tahoe Therapeutics)
Set type: drug perturbation
Association: gene-drug perturbation associations by differential expression of gene following drug perturbation
Measurement: gene expression by RNA-seq

Increased expression (100):
POTEF, FLNB, BCL2L1, MSN, TGM2, NDRG1, FOXO1, EZR, GPRC5A, MYOF, FOSL1, ESYT2, TXNRD1, CD44, PCDH1, ITGA6, NRG1, TXNIP, DOCK5, RIN2, PKM, HSD17B2, IGF2, ITGBL1, MBNL1,
MCL1, BCAR3, DOK5, PICALM, CYB5R3, DDX60L, GAPDH, CRIM1, TINAGL1, NEK7, CMIP, MKI67, KMT2E, MYH9, EMP1, H1-0, TNS4, B2M, PODXL, MBNL2, APLP2, FTH1, ENO1, ITCH, DDAH1,
ITGA2, CLU, LAMA5, RICTOR, PPDPF, SULF1, SMAD3, LMNA, TNRC6A, PPFIBP1, NCOR2, SLTM, PFN1, SRRM2, ACTN4, KCNK1, SHC1, LNPEP, EEF2, DST, YBX1, UBA6, DIAPH3, EFHD2, ITGB4,
TPM3, PTPN1, PDLIM1, S100A9, LUZP1, LRRC8C, PLEKHA1, PALM2AKAP2, SLCO4A1, ITGB1, PHLDA1, TSC22D1, TMSB10, CDKN2A, SDHA, FNDC3B, FOXP1, ARHGAP29, CAPZA1, KHDRBS1, KTN1, ARRDC3, C1D, NCEH1, ZNF148

Decreased expression (100):
- CD55 (CD55 molecule (Cromer blood group))
- HSPA5 (heat shock protein family A (Hsp70) member 5)
- INTS6 (integrator complex subunit 6)
- MTSS1 (MTSS I-BAR domain containing 1)
- TPT1 (tumor protein, translationally-controlled 1)
- ABI3BP (ABI family member 3 binding protein)
- SLC35F3 (solute carrier family 35 member F3)
- AHNAK (AHNAK nucleoprotein)
- PDLIM5 (PDZ and LIM domain 5)
- KCNMA1 (potassium calcium-activated channel subfamily M alpha 1)
- IL1RAPL1 (interleukin 1 receptor accessory protein like 1)
- STC1 (stanniocalcin 1)
- PSD3 (pleckstrin and Sec7 domain containing 3)
- ALCAM (activated leukocyte cell adhesion molecule)
- HERC4 (HECT and RLD domain containing E3 ubiquitin protein ligase 4)
- RAI14 (retinoic acid induced 14)
- ATP1B1 (ATPase Na+/K+ transporting subunit beta 1)
- LMO7 (LIM domain 7)
- TIMP3 (TIMP metallopeptidase inhibitor 3)
- HSP90B1 (heat shock protein 90 beta family member 1)
- SLC5A3 (solute carrier family 5 member 3)
- NAV2 (neuron navigator 2)
- SQSTM1 (sequestosome 1)
- RPS24 (ribosomal protein S24)
- PALLD (palladin, cytoskeletal associated protein)
- TMSB4X (thymosin beta 4 X-linked)
- HMGA2 (high mobility group AT-hook 2)
- GNB1 (G protein subunit beta 1)
- ZEB1 (zinc finger E-box binding homeobox 1)
- PRSS23 (serine protease 23)
- FUT8 (fucosyltransferase 8)
- VCL (vinculin)
- CDK13 (cyclin dependent kinase 13)
- HIVEP1 (HIVEP zinc finger 1)
- CDH11 (cadherin 11)
- ANO1 (anoctamin 1)
- KLF5 (KLF transcription factor 5)
- HM13 (histocompatibility minor 13)
- RIGI (RNA sensor RIG-I)
- SAMD9 (sterile alpha motif domain containing 9)
- RPL34 (ribosomal protein L34)
- ARF1 (ARF GTPase 1)
- HIVEP3 (HIVEP zinc finger 3)
- DDX17 (DEAD-box helicase 17)
- DENND1A (DENN domain containing 1A)
- NAP1L1 (nucleosome assembly protein 1 like 1)
- HNRNPA2B1 (heterogeneous nuclear ribonucleoprotein A2/B1)
- THBD (thrombomodulin)
- ZCCHC7 (zinc finger CCHC-type containing 7)
- SCD (stearoyl-CoA desaturase)
- SOD2 (superoxide dismutase 2)
- ST3GAL6 (ST3 beta-galactoside alpha-2,3-sialyltransferase 6)
- CANX (calnexin)
- RPS8 (ribosomal protein S8)
- IARS1 (isoleucyl-tRNA synthetase 1)
- HSP90AA1 (heat shock protein 90 alpha family class A member 1)
- BZW1 (basic leucine zipper and W2 domains 1)
- SDCBP (syndecan binding protein)
- ZSWIM6 (zinc finger SWIM-type containing 6)
- NRIP1 (nuclear receptor interacting protein 1)
- GBE1 (1,4-alpha-glucan branching enzyme 1)
- PHLDB2 (pleckstrin homology like domain family B member 2)
- HSPH1 (heat shock protein family H (Hsp110) member 1)
- HDLBP (high density lipoprotein binding protein)
- CAVIN1 (caveolae associated protein 1)
- LAMC2 (laminin subunit gamma 2)
- ZRANB2 (zinc finger RANBP2-type containing 2)
- RSL1D1 (ribosomal L1 domain containing 1)
- UTRN (utrophin)
- EXT1 (exostosin glycosyltransferase 1)
- MTAP (methylthioadenosine phosphorylase)
- PDE4D (phosphodiesterase 4D)
- TM4SF1 (transmembrane 4 L six family member 1)
- DNAJC3 (DnaJ heat shock protein family (Hsp40) member C3)
- PCDH9 (protocadherin 9)
- ARL6IP1 (ARL6 interacting reticulophagy regulator 1)
- CDR2 (cerebellar degeneration related protein 2)
- FN1 (fibronectin 1)
- CTBP2 (C-terminal binding protein 2)
- SEMA4A (semaphorin 4A)
- RRBP1 (ribosome binding protein 1)
- ANXA1 (annexin A1)
- HLA-E (major histocompatibility complex, class I, E)
- ST13 (ST13 Hsp70 interacting protein)
- KLF6 (KLF transcription factor 6)
- CLIC4 (CLIC family member 4)
- DNAJA1 (DnaJ heat shock protein family (Hsp40) member A1)
- TRIO (trio Rho guanine nucleotide exchange factor)
- TPTEP2-CSNK1E (TPTEP2-CSNK1E readthrough)
- DSCAM (DS cell adhesion molecule)
- ADAMTS6 (ADAM metallopeptidase with thrombospondin type 1 motif 6)
- FBXO11 (F-box protein 11)
- ACTG1 (actin gamma 1)
- RPS27A (ribosomal protein S27a)
- RGS4 (regulator of G protein signaling 4)
- RPS20 (ribosomal protein S20)
- PARP14 (poly(ADP-ribose) polymerase family member 14)
- CORO2A (coronin 2A)
- KIAA1217 (KIAA1217)
- TRA2A (transformer 2 alpha homolog)
